MCF7 AG-14361 10UM 24H
Homo sapiens, Enrichr library Sciplex Drug Perturbation Signatures 2025

Set type: genes differentially expressed after treatment with a drug or compound
Resource: https://jaspar.elixir.no/

Up-regulated or higher (498):
ABCC5, ACER2, ACTN1, ACTN4, ADGRE5, AEBP2, AFF1, AFF4, AFTPH, ANKRD17, ANLN, ANXA2, APOD, APOLD1, APPBP2, AREG, ARF4, ARFGEF2, ARHGAP12, ARHGAP29, ARHGAP5, ARID4B, ARL15, ARPC2, ARPC4-TTLL3,
ARRDC3, ARSG, ASCC1, ASF1B, ATL2, ATOSA, ATP1A4, ATP1B1, ATP1B3, ATP5F1D, ATP6V1A, ATXN7, AURKA, AZIN1, B4GALT1, BAG1, BAZ1A, BCAS1, BCAS2, BCL2L11, BLZF1, BMPR2, BRIP1, BRWD1, CAMK1D,
CAMTA1, CAPRIN1, CASK, CCNYL1, CD9, CDC42BPB, CDH15, CDK19, CELSR2, CEMIP2, CENPF, CKAP2, CLDN4, CLIC4, CLIP1, CMYA5, CNNM4, COG4, COL5A1, COQ10B, CORO1C, COX19, CRK, CRY1, CSE1L,
CTNNA3, CTNNB1, CTR9, CXXC5, CYB5D2, CYRIB, DAAM1, DARS1, DDB2, DENND4C, DHX57, DIPK2A, DLC1, DLG5, DLGAP4, DNAJA1, DNM2, DOCK6, DOP1B, DPM1, DSCAM, DSPP, DSTN, DTNA, DUSP16,
DYNC1H1, EAPP, ECE1, EEIG1, EIF2AK2, EIF2AK3, EIF3D, ELAPOR1, ELOF1, ENSA, EP400, EPB41L5, EPC1, EPHA4, EPS15, ERCC1, ERRFI1, ESCO1, ESRP1, ESYT2, ETF1, ETFA, EVL, EZH2, EZR,
FAM133B, FAM168B, FAM177A1, FARP2, FBXO22, FBXO28, FBXW7, FBXW8, FERMT2, FLNA, FMN1, FNBP4, FOCAD, FOSL2, FOXO1, FOXO3, FUT8, FZR1, GATA3, GCH1, GDNF, GNB1, GPRC5A, GREB1, GRSF1,
GSK3B, GSN, GTF2A1, GULP1, H2BC5, H3-3B, HIF1A, HOMER1, HP1BP3, HSF1, HSPB1, IFRD1, IFT88, IGFBP5, INPP4B, INTS2, IP6K2, IQCN, IRS1, IRS2, ITCH, ITGA2, ITGAV, ITGB1, ITGB4,
ITPKC, JAK2, JPT1, JUP, KDM2A, KDM3A, KDM4B, KDM5B, KHDRBS1, KIF2C, KLF6, KLF7, KLF9, KPNA2, KPNA4, KRT15, KRT18, KRT8, KRT80, KTN1, LAMA5, LATS2, LDLR, LDLRAD4, LITAF,
LMNA, LOC102724023, LONRF2, LRRFIP1, LSR, LTAP1, LUC7L, MACC1, MAN2A1, MAP3K1, MAP3K14, MAP3K20, MAP3K8, MAPK6, MAPKAPK2, MARCHF6, MARCHF7, MB21D2, MBOAT1, MBTD1, MDM2, MEIS1, METTL2A, MGLL, MICU1,
MIDEAS, MLPH, MLXIP, MRTFA, MSL2, MXD1, MYBL1, MYH14, MYH9, MYO10, MYO1B, MYO1E, MYO9B, MYOF, NAALADL2, NABP1, NAMPT, NAV2, NBEAL1, NBPF15, NCOA7, NEBL, NEDD9, NEMF, NFATC2,
NFE2L2, NINL, NOCT, NOL10, NOLC1, NOP58, NOTCH3, NPC1, NPEPPS, NR1D2, NR2F2, NR4A2, NR4A3, NRBP1, NRIP1, NRP1, NT5DC3, NUBPL, NUFIP2, NUMA1, NXNL2, OCLN, OSBPL1A, OSGIN2, P4HA1,
PABPC1, PALLD, PARD6B, PATJ, PAWR, PCBP2, PCM1, PDE7A, PDPR, PDXK, PER2, PFKFB3, PHF20, PICALM, PIEZO1, PIGU, PIK3R1, PIP5K1A, PITPNA, PITPNB, PLEKHG2, POLH, POLR2A, POM121C, PPA1,
PPM1B, PPM1D, PPP1R10, PPP1R13L, PPP2R2D, PPP2R3C, PRAG1, PRKRIP1, PRR11, PSD3, PSME1, PSME4, PTPN11, PTPN14, PTPRE, PUM1, PUS7, QRICH1, R3HDM1, RAB10, RAB11FIP1, RAB1A, RAB3GAP1, RACGAP1, RAD17,
RAP1B, RASEF, RBM25, RBM39, RBM4, RBMS1, RBMX, RC3H1, RCC1, RCL1, RDX, RELL1, REST, REV3L, RFWD3, RHEB, RHOBTB3, RHOD, RHPN2, RIGI, RIPK2, RLF, RMND5B, RNF10, RNF103-CHMP3,
RNF115, RNF139, RNF168, RNF19A, RNF19B, RNF213, RNF38, RNF4, RNFT1, RPL12, RPLP0, RPN2, RPS6KA3, RPS6KB1, RPSA, RRAS2, RSBN1, RUNX1, RUSC2, S100A10, SAMD4A, SCAPER, SCCPDH, SDC4, SEC24A,
SECISBP2, SENP5, SERINC5, SETD7, SETX, SH3BP5, SIAH2, SINHCAF, SIRT1, SKIL, SLC16A6, SLC25A24, SLC25A25, SLC25A33, SLC26A2, SLC30A5, SLC43A2, SLC7A2, SLC9A1, SLC9A8, SMAD3, SMARCC1, SMARCD2, SMCHD1, SMIM14,
SNRPD3, SNX6, SOX4, SPATS2L, SPG11, SPTAN1, SPTBN1, SPTSSB, SRP54, STAG2, STAT1, STIL, STX12, STX6, SUCO, SULF2, SUMF1, SYAP1, SYCP2, SYT12, SYTL2, TAF12, TANK, TBC1D8, TBC1D9,
TBK1, TBX2, TEX14, TFAP2C, TGFB2, THOC2, THOC7, TIAM1, TIGAR, TJP1, TJP2, TLK2, TMEM164, TNFRSF10B, TNKS2, TNPO3, TNRC18, TOGARAM1, TOR1AIP1, TP53, TPM1, TPM3, TPM4, TRA2A, TRIM37,
TRIO, TRPM7, TSC22D2, TSG101, TSPAN12, TTC6, TTF1, TUBA1C, TUBD1, TUFT1, TUT7, TXNIP, TXNRD1, UBAP2, UBE2B, UBE2D2, UBE2D3, UBE2Z, UBE4A, UBP1, UBXN2A, UGDH, UHRF2, USP36, USP8,
UTRN, VCL, VMP1, WDR47, WEE1, WSB1, WWP1, WWTR1, XPO1, XRN1, XRN2, YAP1, YWHAG, YWHAZ, ZBTB1, ZBTB10, ZCCHC8, ZFC3H1, ZKSCAN1, ZMYM5, ZNF217, ZNFX1, ZYG11B

Down-regulated or lower (499):
ABCA12, ABL1, ACBD6, ACTG1, ADCY1, ADGRG6, ADGRV1, ADRM1, AGAP1, AGR2, AK1, AKAP9, AKT1, ALMS1, ANK3, ANKRD11, ANKRD44, ARHGAP21, ARHGAP24, ARHGAP32, ARHGAP35, ARHGEF12, ARID2, ARID5B, ARTN,
ASCC3, ATE1, ATP6AP1, ATP6V0B, ATRNL1, ATXN1, ATXN7L1, AUTS2, BABAM2, BAZ1B, BBX, BCAS3, BCAS4, BIRC6, BMP7, BPTF, BRI3BP, BSG, BTBD7, BTBD9, BTN3A3, BTRC, CACNA1C, CADPS2, CALR,
CAMKMT, CAPNS1, CASP8AP2, CCND1, CCT3, CD81, CDC42SE2, CDK5RAP2, CDKAL1, CENPB, CENPP, CEP350, CERS6, CFDP1, CHCHD3, CHD8, CHD9, CHLSN, CKAP4, CLSTN2, CLTC, CMIP, CMSS1, CNKSR3, CNNM2,
CNOT6, COBLL1, COX6C, COX8A, CRACD, CREBBP, CRTC1, CSAD, CSDE1, CTNND2, CTSA, CTSD, CUEDC1, CUL3, CUX1, CYBA, DAD1, DCAF7, DCPH1, DDX6, DHCR7, DIDO1, DLG1, DYNC2I2, EDF1,
EEF1D, EIF2A, EIF3H, EIF4G1, EIF4G3, ELOVL6, ELP2, EMC10, EML4, ENO1, ENPP1, EPHA6, EPS8, ERBB4, ERC2, ERGIC3, ESR1, ESYT1, ETV6, EXOC6, EXOC6B, FAM120A, FAM168A, FAM222B, FANCI,
FARS2, FARSB, FASN, FBXL17, FBXL20, FCHSD2, FDPS, FGF12, FGF13, FOXK1, FOXP1, FREM2, FRMD5, FTL, FXYD3, GAB2, GALNT10, GALNT6, GAPDH, GATAD2A, GFRA1, GLG1, GMDS, GNAQ, GNAS,
GNGT1, GOLGA4, GPATCH8, GPC6, GPHN, GPR137, GPR137C, GRHL2, GRN, GRTP1, GSE1, HACD3, HADHA, HCFC1, HDHD3, HDLBP, HIPK2, HMGB1, HS6ST3, HSP90AA1, HSP90AB1, HSPA5, IGF1R, IGFBP4, ILRUN,
ISG20L2, ITM2B, ITPR2, ITPRID2, JARID2, KDELR1, KDELR2, KDM3B, KIF13A, KMT2A, KMT2C, KPNB1, KYNU, LARP1, LCOR, LDLRAD3, LGALS3, LGALS3BP, LLGL2, LMBR1, LOC112694756, LRBA, LRMDA, LRP10, LRP8,
LY6E, LYPD6, MACROD1, MACROD2, MAGED2, MAGI3, MALRD1, MAML3, MAP3K3, MAP7, MARCKS, MARK2, MAST4, MAZ, MBD5, MBTPS1, MECOM, MED13L, MEIS2, MGAT5, MGMT, MMAB, MON2, MRPL13, MSI2,
MTA3, MTHFD1, MTHFD1L, MUC1, MUSK, MVD, NAA25, NALF1, NBEA, NCAM2, NCKAP5, NCOA2, NCOR1, NECAB1, NEDD4L, NEO1, NHS, NHSL1, NIPSNAP1, NONO, NPAS3, NR6A1, NRCAM, NRG3, NSD1,
NSMCE2, NTN1, NUCKS1, NUDCD1, NUP188, OAZ1, P4HB, PACS1, PAFAH1B1, PAPOLA, PARD3, PARD3B, PBX1, PBX3, PCDH7, PCED1B, PCLO, PCNT, PCNX1, PCYOX1, PDE8A, PDSS2, PDZRN3, PEAK1, PFN1,
PGRMC2, PHACTR2, PHB2, PHC3, PHF14, PKM, PLCB1, PLCB4, PLEC, PLEKHA6, PLOD2, PLXDC2, PLXNA4, PMEPA1, POTEF, PPDPF, PPIB, PPM1E, PPP1CA, PPP2R5E, PREX1, PRKCE, PRKCSH, PRKDC, PRLR,
PRRC2A, PRRC2B, PRRC2C, PSMA7, PSMD6, PTBP1, PTBP2, PTGES2, PTMA, PTPRA, PTPRF, PTPRG, PTPRJ, PTTG1IP, QPRT, QSER1, RAB11FIP3, RAB14, RAB28, RAB31, RACK1, RAD21, RAD51B, RANBP9, RAP1A,
RAPGEF1, RB1, RBM14-RBM4, RBPMS, RERE, RERG, RGS6, RNASE3, ROBO1, RORA, RPL11, RPL13A, RPL15, RPL30, RPL32, RPL34, RPL35, RPL37A, RPL38, RPL39, RPL6, RPL7A, RPLP1, RPN1, RPRD1A,
RPS11, RPS12, RPS14, RPS17, RPS18, RPS19, RPS2, RPS21, RPS24, RPS29, RPS3, RPS4X, RPS8, RRBP1, RTN3, RTN4RL1, SASH1, SBF2, SCAF11, SCAI, SCAMP3, SCD, SCUBE2, SCYL2, SDK1,
SECISBP2L, SELENOS, SEMA3E, SERP1, SET, SF3B1, SFPQ, SFTPA2, SGCG, SHANK2, SHISA9, SIPA1L1, SIPA1L3, SLC1A5, SLC24A3, SLC25A21, SLC38A1, SLC39A11, SLC39A6, SLC9A7, SMIM44, SMURF1, SMYD3, SND1, SNRPB,
SNX29, SON, SPECC1, SPIDR, SPIRE1, SPPL3, SQLE, SRPK2, SRSF10, SSR4, ST6GALNAC2, STARD13, STK39, STRBP, STT3B, STX8, SYNE2, SYT1, TACC1, TAF3, TAOK3, TAPBP, TBC1D5, TBL1X, TEAD1,
TENM3, TET2, TFF1, TGOLN2, THRB, THSD4, TM7SF2, TMBIM4, TMBIM6, TMCC1, TMEM109, TMEM132A, TMEM135, TMEM150C, TMEM184C, TMEM59, TMEM64, TMPRSS4, TMSB10, TMTC2, TMX1, TOM1L2, TPD52L1, TPI1, TPR,
TPST1, TPT1, TRIM28, TRMT112, TRPS1, TSC22D1, TTC28, TTC39A, TUBA1B, TUFM, UBB, UBC, UBE2E2, UBE2G1, UBE2J2, UBE2R2, UBR3, UBTF, UCP2, UGGT1, UPF2, USP15, USP32, USP34, UVRAG,
VCP, VGLL4, VKORC1L1, VPS13B, VPS35, VPS41, WNK1, WWOX, XBP1, XRCC5, XYLT1, YWHAB, ZBTB41, ZFAND3, ZFHX3, ZHX2, ZHX3, ZMYM4, ZMYND8, ZNF106, ZNF652, ZNF804B, ZNF91, ZNRF3
